# CPC009 MCF7 24H-vorinostat-10.0

Organism: Homo sapiens
Source: Enrichr library LINCS L1000 Chem Pert
Set type: genes differentially expressed after treatment with a drug or compound
Resource: https://clue.io/

Up-regulated or higher (131):
- ABCA5 (ATP binding cassette subfamily A member 5)
- ABCC3 (ATP binding cassette subfamily C member 3)
- ABCC8 (ATP binding cassette subfamily C member 8)
- ABCF3 (ATP binding cassette subfamily F member 3)
- ADAM17 (ADAM metallopeptidase domain 17)
- ADAM22 (ADAM metallopeptidase domain 22)
- ADAM23 (ADAM metallopeptidase domain 23)
- ADARB1 (adenosine deaminase RNA specific B1)
- ADCYAP1 (adenylate cyclase activating polypeptide 1)
- AGRN (agrin)
- AKAP9 (A-kinase anchoring protein 9)
- AKR1C3 (aldo-keto reductase family 1 member C3)
- ALAS1 (5'-aminolevulinate synthase 1)
- ANP32A (acidic nuclear phosphoprotein 32 family member A)
- APIP (APAF1 interacting protein)
- ARID1A (AT-rich interaction domain 1A)
- ARID4B (AT-rich interaction domain 4B)
- ATP6V0A1 (ATPase H+ transporting V0 subunit a1)
- ATP6V0A2 (ATPase H+ transporting V0 subunit a2)
- ATP6V0E1 (ATPase H+ transporting V0 subunit e1)
- ATRX (ATRX chromatin remodeler)
- AURKA (aurora kinase A)
- B4GALT3 (beta-1,4-galactosyltransferase 3)
- BEST2 (bestrophin 2)
- BMAL1 (basic helix-loop-helix ARNT like 1)
- C1QA (complement C1q A chain)
- C1QB (complement C1q B chain)
- CA12 (carbonic anhydrase 12)
- CA5BP1 (carbonic anhydrase 5B pseudogene 1)
- CACNA1D (calcium voltage-gated channel subunit alpha1 D)
- CACNA1I (calcium voltage-gated channel subunit alpha1 I)
- CACYBP (calcyclin binding protein)
- CALU (calumenin)
- CAPN1 (calpain 1)
- CARD10 (caspase recruitment domain family member 10)
- CBX1 (chromobox 1)
- CCDC144A (coiled-coil domain containing 144A)
- CCNA1 (cyclin A1)
- CCNA2 (cyclin A2)
- CCND2 (cyclin D2)
- CD3E (CD3 epsilon subunit of T-cell receptor complex)
- CD44 (CD44 molecule (IN blood group))
- CDKN2A (cyclin dependent kinase inhibitor 2A)
- CEP68 (centrosomal protein 68)
- CFH (complement factor H)
- CHERP (calcium homeostasis endoplasmic reticulum protein)
- CLU (clusterin)
- COL1A1 (collagen type I alpha 1 chain)
- COPS7B (COP9 signalosome subunit 7B)
- COPS8 (COP9 signalosome subunit 8)
- COPZ1 (coat protein complex I subunit zeta 1)
- CORO1A (coronin 1A)
- CPNE6 (copine 6)
- CRH (corticotropin releasing hormone)
- CRYGA (crystallin gamma A)
- CRYGB (crystallin gamma B)
- CRYGC (crystallin gamma C)
- CTSS (cathepsin S)
- CXCR6 (C-X-C motif chemokine receptor 6)
- DDX52 (DExD-box helicase 52)
- DHRS12 (dehydrogenase/reductase 12)
- DICER1 (dicer 1, ribonuclease III)
- DKK3 (dickkopf Wnt signaling pathway inhibitor 3)
- DPM2 (dolichyl-phosphate mannosyltransferase subunit 2, regulatory)
- DPT (dermatopontin)
- DSG2 (desmoglein 2)
- DST (dystonin)
- DTL (denticleless E3 ubiquitin protein ligase adapter)
- DUSP22 (dual specificity phosphatase 22)
- EDEM3 (ER degradation enhancing alpha-mannosidase like protein 3)
- EI24 (EI24 autophagy associated transmembrane protein)
- EID1 (EP300 interacting inhibitor of differentiation 1)
- ENSA (endosulfine alpha)
- EPHA3 (EPH receptor A3)
- EPS8L1 (EPS8 signaling adaptor L1)
- ETV2 (ETS variant transcription factor 2)
- FBXO24 (F-box protein 24)
- FOXO4 (forkhead box O4)
- FRS2 (fibroblast growth factor receptor substrate 2)
- GHR (growth hormone receptor)
- GNA11 (G protein subunit alpha 11)
- GNAI3 (G protein subunit alpha i3)
- GOLGB1 (golgin B1)
- GRK6 (G protein-coupled receptor kinase 6)
- GSTM1 (glutathione S-transferase mu 1)
- GTF2E2 (general transcription factor IIE subunit 2)
- GTF2H3 (general transcription factor IIH subunit 3)
- H2AX (H2A.X variant histone)
- HLA-F-AS1 (HLA-F antisense RNA 1)
- HSPH1 (heat shock protein family H (Hsp110) member 1)
- IFT122 (intraflagellar transport 122)
- IGF1R (insulin like growth factor 1 receptor)
- KAT8 (lysine acetyltransferase 8)
- KDM6A (lysine demethylase 6A)
- LAMA1 (laminin subunit alpha 1)
- MEIS3P1 (Meis homeobox 3 pseudogene 1)
- MELK (maternal embryonic leucine zipper kinase)
- MIA2 (MIA SH3 domain ER export factor 2)
- NAXD (NAD(P)HX dehydratase)
- NEU2 (neuraminidase 2)
- NOTCH1 (notch receptor 1)
- NOX4 (NADPH oxidase 4)
- NOX5 (NADPH oxidase 5)
- NPAS2 (neuronal PAS domain protein 2)
- NPTN (neuroplastin)
- OSGIN1 (oxidative stress induced growth inhibitor 1)
- PLCE1 (phospholipase C epsilon 1)
- PLS1 (plastin 1)
- PPP6R1 (protein phosphatase 6 regulatory subunit 1)
- PRAMEF11 (PRAME family member 11)
- PRAMEF12 (PRAME family member 12)
- PTK2B (protein tyrosine kinase 2 beta)
- PTPN12 (protein tyrosine phosphatase non-receptor type 12)
- PTPRC (protein tyrosine phosphatase receptor type C)
- PTPRF (protein tyrosine phosphatase receptor type F)
- RAB3GAP2 (RAB3 GTPase activating non-catalytic protein subunit 2)
- RELB (RELB proto-oncogene, NF-kB subunit)
- RENBP (renin binding protein)
- SMC1A (structural maintenance of chromosomes 1A)
- SNX6 (sorting nexin 6)
- SPP1 (secreted phosphoprotein 1)
- STUM (stum, mechanosensory transduction mediator homolog)
- SYNGR3 (synaptogyrin 3)
- TAF7L (TATA-box binding protein associated factor 7 like)
- TCP11L1 (t-complex 11 like 1)
- TEAD3 (TEA domain transcription factor 3)
- VCAM1 (vascular cell adhesion molecule 1)
- VWA7 (von Willebrand factor A domain containing 7)
- WASHC3 (WASH complex subunit 3)
- ZWILCH (zwilch kinetochore protein)
- ZWINT (ZW10 interacting kinetochore protein)

Down-regulated or lower (138):
- ZMYM2 (zinc finger MYM-type containing 2)
- DAXX (death domain associated protein)
- ALDOA (aldolase, fructose-bisphosphate A)
- MYO1F (myosin IF)
- SATB1 (SATB homeobox 1)
- CSNK2A1 (casein kinase 2 alpha 1)
- CD3G (CD3 gamma subunit of T-cell receptor complex)
- RFX5 (regulatory factor X5)
- DNAH17 (dynein axonemal heavy chain 17)
- BSPRY (B-box and SPRY domain containing)
- DNAJC4 (DnaJ heat shock protein family (Hsp40) member C4)
- ALDOC (aldolase, fructose-bisphosphate C)
- ADD3 (adducin 3)
- ZC2HC1C (zinc finger C2HC-type containing 1C)
- CCHCR1 (coiled-coil alpha-helical rod protein 1)
- BCR (BCR activator of RhoGEF and GTPase)
- DBP (D-box binding PAR bZIP transcription factor)
- DDX47 (DEAD-box helicase 47)
- AASDHPPT (aminoadipate-semialdehyde dehydrogenase-phosphopantetheinyl transferase)
- CD7 (CD7 molecule)
- ARL6IP4 (ARF like GTPase 6 interacting protein 4)
- CACNG2 (calcium voltage-gated channel auxiliary subunit gamma 2)
- FBXO11 (F-box protein 11)
- GLOD4 (glyoxalase domain containing 4)
- GAPDH (glyceraldehyde-3-phosphate dehydrogenase)
- CD80 (CD80 molecule)
- HAVCR1 (hepatitis A virus cellular receptor 1)
- ATP5MG (ATP synthase membrane subunit g)
- OXCT1 (3-oxoacid CoA-transferase 1)
- ARHGAP35 (Rho GTPase activating protein 35)
- TOP2A (DNA topoisomerase II alpha)
- ACTN4 (actinin alpha 4)
- DIPK2B (divergent protein kinase domain 2B)
- TMCO1 (transmembrane and coiled-coil domains 1)
- GGCX (gamma-glutamyl carboxylase)
- FBLN2 (fibulin 2)
- AFF1 (ALF transcription elongation factor 1)
- MNAT1 (MNAT1 component of CDK activating kinase)
- FUBP1 (far upstream element binding protein 1)
- DNASE1L1 (deoxyribonuclease 1 like 1)
- MYL9 (myosin light chain 9)
- DCAKD (dephospho-CoA kinase domain containing)
- P2RY13 (purinergic receptor P2Y13)
- RAB3GAP1 (RAB3 GTPase activating protein catalytic subunit 1)
- AGER (advanced glycosylation end-product specific receptor)
- CD44 (CD44 molecule (IN blood group))
- POP4 (POP4 ribonuclease P/MRP subunit)
- CCDC93 (CCC complex scaffolding subunit CCDC93)
- USP14 (ubiquitin specific peptidase 14)
- CRYBB1 (crystallin beta B1)
- IFNA2 (interferon alpha 2)
- ASB1 (ankyrin repeat and SOCS box containing 1)
- TCF3 (transcription factor 3)
- PLK1 (polo like kinase 1)
- ATP2A3 (ATPase sarcoplasmic/endoplasmic reticulum Ca2+ transporting 3)
- CABIN1 (calcineurin binding protein 1)
- ADGRE3 (adhesion G protein-coupled receptor E3)
- BTN3A1 (butyrophilin subfamily 3 member A1)
- TCERG1 (transcription elongation regulator 1)
- ATP9A (ATPase phospholipid transporting 9A)
- GATA3 (GATA binding protein 3)
- GPR161 (G protein-coupled receptor 161)
- FRMPD1 (FERM and PDZ domain containing 1)
- SMNDC1 (survival motor neuron domain containing 1)
- STX4 (syntaxin 4)
- NUSAP1 (nucleolar and spindle associated protein 1)
- ARRB2 (arrestin beta 2)
- LAGE3 (L antigen family member 3)
- ARID4B (AT-rich interaction domain 4B)
- APBB2 (amyloid beta precursor protein binding family B member 2)
- CALY (calcyon neuron specific vesicular protein)
- CTRL (chymotrypsin like)
- BLCAP (BLCAP apoptosis inducing factor)
- CASK (calcium/calmodulin dependent serine protein kinase)
- ASMT (acetylserotonin O-methyltransferase)
- CTAG2 (cancer/testis antigen 2)
- GUCY1A2 (guanylate cyclase 1 soluble subunit alpha 2)
- CD47 (CD47 molecule)
- AP3S2 (adaptor related protein complex 3 subunit sigma 2)
- HLA-DRA (major histocompatibility complex, class II, DR alpha)
- CTNND1 (catenin delta 1)
- EBP (EBP cholestenol delta-isomerase)
- URI1 (URI1 prefoldin like chaperone)
- GAS2 (growth arrest specific 2)
- ACTR5 (actin related protein 5)
- JMJD6 (jumonji domain containing 6, arginine demethylase and lysine hydroxylase)
- JPT2 (Jupiter microtubule associated homolog 2)
- CDHR5 (cadherin related family member 5)
- ATP6V1D (ATPase H+ transporting V1 subunit D)
- PRDX6 (peroxiredoxin 6)
- SLC25A46 (solute carrier family 25 member 46)
- CD84 (CD84 molecule)
- APC2 (APC regulator of Wnt signaling pathway 2)
- AMD1 (adenosylmethionine decarboxylase 1)
- AAGAB (alpha and gamma adaptin binding protein)
- EED (embryonic ectoderm development)
- GFI1B (growth factor independent 1B transcriptional repressor)
- ADCY2 (adenylate cyclase 2)
- CROCC (ciliary rootlet coiled-coil, rootletin)
- CDC14A (cell division cycle 14A)
- FBRS (fibrosin)
- EEF1D (eukaryotic translation elongation factor 1 delta)
- STAT5B (signal transducer and activator of transcription 5B)
- SHB (SH2 domain containing adaptor protein B)
- ATP2C1 (ATPase secretory pathway Ca2+ transporting 1)
- COA1 (cytochrome c oxidase assembly factor 1)
- EFCAB14 (EF-hand calcium binding domain 14)
- EVX1 (even-skipped homeobox 1)
- EIF1 (eukaryotic translation initiation factor 1)
- NCK2 (NCK adaptor protein 2)
- DSP (desmoplakin)
- ELK4 (ETS transcription factor ELK4)
- CXCR1 (C-X-C motif chemokine receptor 1)
- NOSIP (nitric oxide synthase interacting protein)
- DGCR6L (DiGeorge syndrome critical region gene 6 like)
- TIMM17B (translocase of inner mitochondrial membrane 17B)
- DEGS1 (delta 4-desaturase, sphingolipid 1)
- BLK (BLK proto-oncogene, Src family tyrosine kinase)
- AMH (anti-Mullerian hormone)
- ADAM5 (ADAM metallopeptidase domain 5 (pseudogene))
- GUCA2B (guanylate cyclase activator 2B)
- CD244 (CD244 molecule)
- CD4 (CD4 molecule)
- POLD4 (DNA polymerase delta 4, accessory subunit)
- MOG (myelin oligodendrocyte glycoprotein)
- FGFR2 (fibroblast growth factor receptor 2)
- CASP10 (caspase 10)
- DSCC1 (DNA replication and sister chromatid cohesion 1)
- ASPN (asporin)
- BAZ2A (bromodomain adjacent to zinc finger domain 2A)
- TRAPPC6A (trafficking protein particle complex subunit 6A)
- DUSP4 (dual specificity phosphatase 4)
- EML3 (EMAP like 3)
- CLCA1 (chloride channel accessory 1)
- AGK (acylglycerol kinase)
- ARHGAP25 (Rho GTPase activating protein 25)
- NRP1 (neuropilin 1)
- CAPZB (capping actin protein of muscle Z-line subunit beta)
